Gene list: CPC008 VCAP 6H-BRD-K12401458-10.0
Species: Homo sapiens
Database: Enrichr library LINCS L1000 Chem Pert
Set type: genes differentially expressed after treatment with a drug or compound
Resource: https://clue.io/

Up-regulated or higher (22):
- ACTL7A (actin like 7A)
- AKR1C1 (aldo-keto reductase family 1 member C1)
- ALDH4A1 (aldehyde dehydrogenase 4 family member A1)
- ARHGAP35 (Rho GTPase activating protein 35)
- ASMT (acetylserotonin O-methyltransferase)
- ATXN7L1 (ataxin 7 like 1)
- BNIP3L (BCL2 interacting protein 3 like)
- C2 (complement C2)
- CCDC33 (coiled-coil domain containing 33)
- CCDC40 (coiled-coil domain 40 molecular ruler complex subunit)
- CREB1 (cAMP responsive element binding protein 1)
- CRLF1 (cytokine receptor like factor 1)
- CTBP2 (C-terminal binding protein 2)
- DCPS (decapping enzyme, scavenger)
- DSG2 (desmoglein 2)
- EEF1D (eukaryotic translation elongation factor 1 delta)
- ETHE1 (ETHE1 persulfide dioxygenase)
- GULP1 (GULP PTB domain containing engulfment adaptor 1)
- INPP4B (inositol polyphosphate-4-phosphatase type II B)
- NOTCH1 (notch receptor 1)
- RNMT (RNA guanine-7 methyltransferase)
- UTP25 (UTP25 small subunit processome component)

Down-regulated or lower (9):
AFF1, ALPK1, ARHGDIA, C2CD5, GRID2, KRIT1, MAP4K1, TBC1D1, ZNF10
